Gene set: 3d PAN
Species: Rattus norvegicus
Database: Enrichr library TG GATES 2020
Set type: genes differentially expressed in rat or human cells and tissues after a compound
Resource: https://toxico.nibiohn.go.jp/english/

Genes (456):
Abcd3, Abhd6, Abi3bp, Abtb3, Acaca, Acacb, Acat2, Acer3, Acly, Acot4, Acsf2, Acsl1, Acsl5, Acss2, Adipor2, Adk, Adra1b, Adra2b, Afmid, Agmo, Ago2, Agtrap, Akap5, Alas2, Aldh1a1,
Alox15, Ammecr1l, Amotl2, Angptl4, Dao, Apob, Aqp1, Aqp7, Arhgap11a, Arhgap24, Arhgap4, Arhgef3, Arhgef37, Armc9, Arsb, Ascc3, Atp11c, Atp2a2, Atxn1l, Axin2, B3gnt2, Bcar3, Bcl6b, Bet1, Birc2,
Bltp1, Bmp4, Bpgm, Btg2, Cacybp, Cadm1, Cadps2, Cant1, Cavin3, Ccdc117, Ccdc91, Ccn2, Ccng2, Ccno, Cdc25b, Cdca3, Cdkn2c, Cenpv, Chchd3, Chchd6, Chd9, Chmp4c, Ciita, Cish, Cited2,
Cnot6l, Cnpy4, Cobl, Col14a1, Col1a1, Col1a2, Commd8, Coq10a, Cpt1a, Creld2, Cry1, Csrp1, Ctdspl2, Cxcl9, Cyp17a1, Cyp26a1, Cyp39a1, Cyp3a9, Cyp4a1, Cyp4a3, Cyp4v3, Cyp51, Cyp8b1, Dab1, Dact2,
Ddhd1, Deptor, Dhcr7, Dipk2a, Dnajb11, Dnajc3, Dpyd, Dym, Echdc1, Edc3, Ednra, Eepd1, Efna5, Egr1, Eif3a, Eif4ebp2, Elapor1, Elovl6, Eml4, Epcam, Epha4, Eppk1, Eprs1, Ercc6l2, Eri2,
Ero1b, Erp29, Esrrg, Eva1a, Fabp5, Fads2, Fam117b, Fam13a, Fam149a, Fasn, Fdps, Fhit, Fkbp11, Fkbp5, Fmo1, Fnip1, Foxn3, Gadd45g, Gatm, Gbe1, Gclc, Gga2, Ggct, Ghrl, Glcci1,
Glyctk, GM44505, Gnb5, Gnl3, Gpam, Gpd2, Gphn, Gpt, Gstm7, Gstt3, Hbb-b1, Hebp2, Herc1, Herpud1, Hes1, Hes6, Hjv, Hmmr, Homer1, Hpf1, Hsd17b7, Hsdl2, Hspa4l, Hyls1, Hyou1,
Id2, Id4, Ier3, Ifit3, Ifitm3, Ifrd1, Igf2bp3, Ikbip, Il18bp, Il1rap, Impa2, Inmt, Insig2, Ip6k2, Irf1, Irf7, Irs3, Irx1, Isg15, Isg20, Itga5, Iyd, Jade1, Kcnk5, Klf12,
Klf3, Klf9, Knstrn, Krt79, Kyat1, Kynu, Lactb2, Lamc2, Large1, Lcn2, Lgals3bp, Lhfpl1, Lix1l, Lmf1, LOC100366216, LOC100909928, LOC100912041, LOC102549203, LOC102554403, LOC120093628, Lox, Loxl2, Lrp2, Ly6e, Lyst,
Macrod1, Maf1, Mageh1, Man1a1, Manf, Mat2a, Me1, Mecr, Meis2, Mfsd2a, Mgll, Mid1ip1, Mrpl50, Mrps28, E2f2, Mt2, Mtap, Mtfr1, Mtmr12, Mtmr7, Mvd, Mx1, Mx2, Dtnb, Nab1,
Nat8, Nceh1, Nfib, Nfil3, Nfkbiz, Nox1, Nox4, Nr0b2, Nr5a2, Nrbp2, Nsdhl, Nucb2, Nup62, Nupr1, Nutf2, Oaf, Oasl2, Obp3, Onecut1, Opa3, Oplah, Osbpl11, Otub2, P2ry1, P2ry2,
Palm2akap2, Papss2, Pard3, Parva, Pck2, Pde4b, Pdgfrb, Pdia4, Pdk1, Pheta1, Phgdh, Pik3c2g, Pklr, Pkp4, Pla1a, Plcb1, Plpp3, Pm20d1, Pmvk, Pnpla3, Polg, Popdc2, Poteml2, Ppia, Prim2,
Prkaca, Prlr, Prps2, Prxl2c, Psat1, Psmb8, Psmb9, Psph, Ptgr1, Pth1r, Ptprd, Ptprk, Ptpro, R3hdm2, Rab40b, Rab9a, Rad51b, Rarb, Rasgef1b, Rb1, Rbfa, Rbm15, Rbms3, Rbp7, Rcan2,
Rcbtb2, Rdh5, Rdx, Reln, Rhbdf1, Rhbdl3, Rhobtb1, Rhof, Rin2, Riox1, Rnase1l2, Rnd3, Rnf125, Rpa3, Rpp21, Rprm, RT1-Ba, RT1-Da, RT1-Db1, S100a9, Sbspon, Sc5d, Scd, Scfd2, Sdsl,
Sec22b, Sec61b, Sec63, Secisbp2l, Selenom, Serpina7, Serpine2, Sesn1, Setd5, Sgk1, Sh3bp5, Sh3gl2, Sh3gl3, Shank2, Ska1, Slamf9, Slc16a13, Slc19a2, Slc22a23, Slc22a8, Slc25a10, Slc25a21, Slc25a45, Slc2a5, Slc35a1,
Slc35a3, Slc39a10, Slc4a1, Slc4a4, Slc6a9, Slco1b2, Slfn3, Slmap, Smim1, Smim14, Smim24, Smoc1, Smpdl3a, Snd1, Socs2, Spring1, Ssr3, Stab2, Stac3, Stard13, Stt3a, Styxl1, Sub1, Sult2b1, Syn1,
Syne2, Tamm41, Tbccd1, Tbx3, Tcf19, Tcf21, Tfrc, Thoc5, Thrb, Thrsp, Tiparp, Tkfc, Tle1, Tlk1, Tm9sf3, Tmcc3, Tmed3, Tmem161b, Tmem176a, Tmem86a, Tnfaip8l1, Tom1l2, Top2a, Tprn, Trim36,
Trim5, Tsc22d3, Tstd3, Ttc7a, Ttc7b, Uba5, Ube2c, Ube2h, Ube2k, Ubxn4, Uggt1, Upb1, Urad, Usp18, Usp2, Usp9x, Vamp4, Vegfb, Vps13b, Xbp1, Xiap, Ybx3, Yeats4, Zbtb20, Zfp354a,
Zfp367, Zfp618, Zfp622, Zmynd11, Znrf2, Zscan5b
